Organism: Homo sapiens
Source: Enrichr library LINCS L1000 Chem Pert
Set type: genes differentially expressed after treatment with a drug or compound
Resource: https://clue.io/

Up-regulated or higher (104):
- ABHD4 (abhydrolase domain containing 4, N-acyl phospholipase B)
- ACADVL (acyl-CoA dehydrogenase very long chain)
- ACKR3 (atypical chemokine receptor 3)
- ACOT9 (acyl-CoA thioesterase 9)
- AHNAK2 (AHNAK nucleoprotein 2)
- ALDH3B1 (aldehyde dehydrogenase 3 family member B1)
- ANXA4 (annexin A4)
- ASS1 (argininosuccinate synthase 1)
- BBOX1 (gamma-butyrobetaine hydroxylase 1)
- CAPG (capping actin protein, gelsolin like)
- CAST (calpastatin)
- CAT (catalase)
- CCDC92 (coiled-coil domain containing 92)
- CCN5 (cellular communication network factor 5)
- CFB (complement factor B)
- COL11A1 (collagen type XI alpha 1 chain)
- COL1A1 (collagen type I alpha 1 chain)
- COL9A3 (collagen type IX alpha 3 chain)
- CRYAB (crystallin alpha B)
- CSF2RB (colony stimulating factor 2 receptor subunit beta)
- CTSB (cathepsin B)
- DEPP1 (DEPP autophagy regulator 1)
- DSP (desmoplakin)
- DUSP1 (dual specificity phosphatase 1)
- ERBB2 (erb-b2 receptor tyrosine kinase 2)
- FBXO2 (F-box protein 2)
- FOS (Fos proto-oncogene, AP-1 transcription factor subunit)
- FOSB (FosB proto-oncogene, AP-1 transcription factor subunit)
- FOXO1 (forkhead box O1)
- GADD45B (growth arrest and DNA damage inducible beta)
- GDPD5 (glycerophosphodiester phosphodiesterase domain containing 5)
- GLS (glutaminase)
- GPER1 (G protein-coupled estrogen receptor 1)
- HLA-B (major histocompatibility complex, class I, B)
- HLA-E (major histocompatibility complex, class I, E)
- HLA-F (major histocompatibility complex, class I, F)
- HLA-G (major histocompatibility complex, class I, G)
- HMOX1 (heme oxygenase 1)
- HOXA5 (homeobox A5)
- IFI27 (interferon alpha inducible protein 27)
- IFI6 (interferon alpha inducible protein 6)
- IGFBP6 (insulin like growth factor binding protein 6)
- IGFBP7 (insulin like growth factor binding protein 7)
- ISG15 (ISG15 ubiquitin like modifier)
- JUN (Jun proto-oncogene, AP-1 transcription factor subunit)
- JUNB (JunB proto-oncogene, AP-1 transcription factor subunit)
- KLF2 (KLF transcription factor 2)
- KRT17 (keratin 17)
- KRT5 (keratin 5)
- KRT6B (keratin 6B)
- KRT8 (keratin 8)
- LAMA3 (laminin subunit alpha 3)
- LGALS3BP (galectin 3 binding protein)
- LOX (lysyl oxidase)
- MATN2 (matrilin 2)
- MFAP3L (microfibril associated protein 3 like)
- MFAP5 (microfibril associated protein 5)
- NDFIP1 (Nedd4 family interacting protein 1)
- NDRG1 (N-myc downstream regulated 1)
- NFIL3 (nuclear factor, interleukin 3 regulated)
- NREP (neuronal regeneration related protein)
- NUPR1 (nuclear protein 1, transcriptional regulator)
- OBSL1 (obscurin like cytoskeletal adaptor 1)
- OLFML2A (olfactomedin like 2A)
- ORAI3 (ORAI calcium release-activated calcium modulator 3)
- PBXIP1 (PBX homeobox interacting protein 1)
- PDZK1IP1 (PDZK1 interacting protein 1)
- PECAM1 (platelet and endothelial cell adhesion molecule 1)
- PHYH (phytanoyl-CoA 2-hydroxylase)
- PIK3IP1 (phosphoinositide-3-kinase interacting protein 1)
- PSMB8 (proteasome 20S subunit beta 8)
- PXDN (peroxidasin)
- RAB31 (RAB31, member RAS oncogene family)
- RETREG1 (reticulophagy regulator 1)
- RHOB (ras homolog family member B)
- RHOBTB1 (Rho related BTB domain containing 1)
- RHOQ (ras homolog family member Q)
- RHOV (ras homolog family member V)
- S100A10 (S100 calcium binding protein A10)
- SCARB1 (scavenger receptor class B member 1)
- SCD (stearoyl-CoA desaturase)
- SDC4 (syndecan 4)
- SEMA3B (semaphorin 3B)
- SERPINE1 (serpin family E member 1)
- SNN (stannin)
- SOX4 (SRY-box transcription factor 4)
- SPATA20 (spermatogenesis associated 20)
- SPINK2 (serine peptidase inhibitor Kazal type 2)
- ST6GALNAC2 (ST6 N-acetylgalactosaminide alpha-2,6-sialyltransferase 2)
- STAT3 (signal transducer and activator of transcription 3)
- STXBP2 (syntaxin binding protein 2)
- SULT1A1 (sulfotransferase family 1A member 1)
- SULT1A2 (sulfotransferase family 1A member 2)
- SYNGR3 (synaptogyrin 3)
- TAGLN2 (transgelin 2)
- TMT1A (thiol methyltransferase 1A)
- TP53I3 (tumor protein p53 inducible protein 3)
- TPST2 (tyrosylprotein sulfotransferase 2)
- TSKU (tsukushi, small leucine rich proteoglycan)
- TXNIP (thioredoxin interacting protein)
- VAMP8 (vesicle associated membrane protein 8)
- VAT1 (vesicle amine transport 1)
- WASHC3 (WASH complex subunit 3)
- YPEL5 (yippee like 5)

Down-regulated or lower (121):
CENPE, SPRY2, RFC4, SYNE1, NAV3, CCNA2, PTGDS, STEAP1, ETV5, DSCC1, SLC38A1, IGFBP5, WNT5A, BOP1, CXCL8, RRM2, USP1, GGCT, FEN1, GINS2, SFRP1, KCTD12, NT5E, ADRB2, DUSP6,
CXCL1, DKK1, ETV4, KLK11, MEIS2, CDC25A, CHAF1A, BRCA1, CTNNAL1, CCNF, MTERF3, POLE2, DNASE1L3, PHLDA1, CDC6, CEACAM1, MCM10, PRIM1, MLPH, FGF13, SERPINE2, MCM7, GMNN, ITM2A, MCM2,
IL1R2, GDF15, LTF, TIPIN, CENPN, PPAT, TM4SF1, SOX9, MAD2L1, PDE4B, TYMS, CCND1, DUSP4, DUSP5, ABCC5, DDX10, PCSK1, NTS, F2RL1, RFC2, TCF4, NR2F2, AURKA, KIF18B, CPB1,
PRKCH, SPRY1, DTL, CCL19, PMAIP1, PCLAF, ENC1, SPRY4, RAP1GAP, FLRT2, RGS2, CKLF, ARL4C, SLC35F2, FAS, ST3GAL5, NCAPG, TFPI2, CCNB2, RIOX2, SRGN, TMEM158, GEM, EXO1, SCGB1D2,
CDK2, CENPU, ORC6, PDGFRA, LRRC17, NR2F1, RND3, SUV39H1, SPRED2, BLM, C7, UGCG, CDK1, ETV1, CHEK1, ARHGDIB, MCM3, CRISP3, RGS17, CDC7, RGS1

Gene list: LJP005 A549 24H-PD-0325901-0.37
